Organism: Homo sapiens
Source: Enrichr library LINCS L1000 Chem Pert
Set type: genes differentially expressed after treatment with a drug or compound
Resource: https://clue.io/

Up-regulated or higher (11):
- ANK3 (ankyrin 3)
- BOP1 (BOP1 ribosomal biogenesis factor)
- CHMP6 (charged multivesicular body protein 6)
- CYLD (CYLD lysine 63 deubiquitinase)
- DHRS11 (dehydrogenase/reductase 11)
- DSP (desmoplakin)
- ELK4 (ETS transcription factor ELK4)
- IKBKB (inhibitor of nuclear factor kappa B kinase subunit beta)
- KYAT3 (kynurenine aminotransferase 3)
- NCK2 (NCK adaptor protein 2)
- ST3GAL5 (ST3 beta-galactoside alpha-2,3-sialyltransferase 5)

Down-regulated or lower (16):
- ABHD6 (abhydrolase domain containing 6, acylglycerol lipase)
- AGK (acylglycerol kinase)
- AKR1C1 (aldo-keto reductase family 1 member C1)
- ANKRA2 (ankyrin repeat family A member 2)
- API5 (apoptosis inhibitor 5)
- ATP2C1 (ATPase secretory pathway Ca2+ transporting 1)
- DPF2 (double PHD fingers 2)
- DVL2 (dishevelled segment polarity protein 2)
- GAL (galanin and GMAP prepropeptide)
- GNAI2 (G protein subunit alpha i2)
- HUNK (hormonally up-regulated Neu-associated kinase)
- HUS1 (HUS1 checkpoint clamp component)
- MOG (myelin oligodendrocyte glycoprotein)
- P2RY13 (purinergic receptor P2Y13)
- PROS1 (protein S)
- WASHC3 (WASH complex subunit 3)

Gene list: CPC006 VCAP 24H-pkcbeta inhibitor-10.0
